Organism: Mus musculus (genes given as human orthologs)
Source: ChEA3 benchmark signatures
Content: genes that go up after a single transcription factor is knocked out, knocked down or overexpressed (GEO study)

Genes (168):
ABHD15, ABI3BP, ABTB3, ACP3, ADCY6, ADGRG3, AFP, ANKRD35, APPL2, AQP3, AQP9, AR, ATP10A, ATP8B4, BCL2, BICDL1, BIK, CACNB3, CCL4, CCL5, CD163L1, CDH1, CEMIP2, CEP290, CLDN10,
CNGA1, COMMD8, CPE, CXCR6, CYSLTR1, DAAM1, DAPL1, DDX3Y, DENND2D, DENND4C, DMRTA1, DPH5, DRC1, DSE, DUSP10, DUSP6, DZIP1, EHD3, EMP1, ENC1, EOMES, ESM1, EVI2A, FAM78A, FBN2,
FES, FOCAD, FOXQ1, GAB3, GALNT9, GGT1, GGT5, GOLM1, GPAT3, GPR183, GRAMD2B, GYPC, GZMK, HS3ST3B1, IFI44L, IFITM1, IFITM2, IFNG, IGFBP4, IL17A, IL17RE, IL18BP, IL21, IL22, IL36R,
IL4, INAFM2, IQGAP2, ITGA7, KCNMB4, KLRC1, KLRD1, KLRK1, LAIR1, LANCL3, LGALS3, LHFPL3, LMO4, LONRF3, LRRC75B, LUZP1, LYPD6B, MAL, MBOAT1, MCOLN2, MCTP2, METTL1, MFSD6, MTUS1, MX1,
MYO6, NEBL, NEFL, NKG7, NME4, NMRK1, NQO2, NTRK3, OSTF1, PDE3B, PDE5A, PDE7A, PDLIM4, PIK3IP1, PIP4K2A, PKP4, PLAC8, PLAT, PLEKHO1, POU2AF1, PRELID2, PTRH1, PUS7, PXDC1, PXYLP1,
QPCT, RAMP3, REXO2, RFLNB, RNF19A, RRP12, RRP15, RYR1, SCG5, SEMA4A, SEMA4F, SERPINA9, SIDT1, SLC20A1, SLC22A4, SLC30A4, SLC35G1, SLC41A2, SLCO3A1, SLPI, SMOC2, ST3GAL6, ST8SIA1, STMN2, STT3B,
SUSD3, TBC1D4, TCF7, TDRP, TGFB3, TGFBR3, THEMIS, TM6SF1, TMEM176A, TMEM176B, TMIGD1, TNFSF14, TNFSF8, UBE2E2, UTY, VIPR1, WNT5B, ZFAND2A

Experiment: FOXP3 DEFICIENCY MOUSE GSE35543 CREEDSID GENE 3037 UP
